BF-96-PY22_0.1uM
Homo sapiens, Harmonizome dataset NIBR DRUG-seq U2OS MoA Box Gene Expression Profiles

Dose=0.1uM, trans-N-(1-Acetyl-2,3-dihydro-1H-indol-6-yl)-N-(1-benzyl-piperidin-4-yl)-3-phenyl-acrylamide (Novartis, 6011884)

Link: https://pubchem.ncbi.nlm.nih.gov/compound/6011884
Set type: drug perturbation
Association: gene-drug perturbation associations by differential expression of gene following drug perturbation
Measurement: gene expression by RNA-seq

Increased expression (14):
EEF1A1, STOML2, PGP, BRINP2, SF3B6, POLR2F, PRRX2, GNG5, PPDPF, GSTP1, CD59, GUSB, SNRPD2, RPS11

Decreased expression (14):
- PRELID3B (PRELI domain containing 3B)
- LPCAT3 (lysophosphatidylcholine acyltransferase 3)
- TFG (trafficking from ER to golgi regulator)
- PRMT5 (protein arginine methyltransferase 5)
- SMG1 (SMG1 nonsense mediated mRNA decay associated PI3K related kinase)
- TRIM32 (tripartite motif containing 32)
- RHOC (ras homolog family member C)
- SFXN2 (sideroflexin 2)
- DEAF1 (DEAF1 transcription factor)
- PDPK1 (3-phosphoinositide dependent protein kinase 1)
- PHLDA3 (pleckstrin homology like domain family A member 3)
- DHX34 (DExH-box helicase 34)
- MRPS18A (mitochondrial ribosomal protein S18A)
- GRINA (glutamate ionotropic receptor NMDA type subunit associated protein 1)
